vitamin c homo sapiens gpl570 gse11919 chdir (part 1 of 2)
Homo sapiens, Enrichr library Drug Perturbations from GEO 2014

Study: GSE11919
Set type: genes differentially expressed after treatment with a drug or compound
Resource: http://www.ncbi.nlm.nih.gov/geo/

Up-regulated or higher (3233):
RHOJ, TMEM68, KLHL36, PLEKHA2, AJUBA, WAC, TMBIM6, MLF1, COMMD6, EGLN1, CALHM2, KIF3A, KCNJ8, RNF114, RGS10, COX20, LOC730004, SRRM1, LOC646762, CCNG1, SLC36A2, IFT140, MAFK, BRD4, YAF2,
SLC25A36, CCT7, PERP, RBM5, PLAAT3, GPC1, ADORA2B, NIBAN2, SEPHS2, TAF1D, MEGF6, REPS1, CES2, CYFIP2, SEMA5A, EIF3CL, MANF, LRCH3, AP3S1, NADSYN1, ZFP81, LOC493754, MORC2, SDHAP2, SH3YL1,
HCG18, RPL37, MDM4, ARHGAP5, HSPA2, DKK2, INTS3, SHOC2, KPNA4, PRDX1, RNMT, RBM17, C2orf68, EOGT, GANAB, BACH1, DENND5A, ZFR, BTLA, RIT1, ITGA11, TAF15, SART1, DIPK2A, MIR31HG,
SYNM, UBQLN4, PFDN5, TPST1, NBAS, VMA21, INPPL1, C5orf24, DOCK9, SLC1A5, NECTIN3, RAD52, PLAC8, HEY1, KDELR3, RILPL1, SLC60A1, BMI1, MYADM, ERRFI1, FAM110B, SLC22A23, HNRNPA2B1, ID3, ZSCAN18,
WDR45, VAMP2, ARL5C, ANKRD11, SIDT2, SNU13, ZNF639, SEMA4F, RTL5, RPSAP20, CYAT1, NECAB3, GPATCH8, FBXW4, ADGRL2, SPCS3, D17WSU92E, H4C11, CHMP5, DMWD, BNIP2, COMT, RAB5A, MANBAL, PEX13,
ADAM17, RNF4, ZNF581, PRR16, FTH1P5, LASP1, COPZ1, HSPB8, LHFPL5, MORC2-AS1, DSTYK, SMAD4, KCNJ5, RPL5, OS9, RNASEK, R3HDM4, PABPC4, MTFR1L, PCDHB10, PDZD8, HCG_1657112, NINL, ARL16, UBXN6,
GGT2P, LIMS2, HERC1, TWF1, HDLBP, HELZ, EBF1, PABIR1, TTC17, VPS35, FOXO3, EEF1A1P9, CHTF8, MGC2752, ZFAND2A, SETD3, LOC643837, TOM1L2, PICALM, PNPLA2, KDELR2, ATXN7, SEPTIN2, NRDC, MLLT1,
HIVEP2, PSAP, PBXIP1, RAB14, SPPL3, FLJ22536, LZTS2, SAMD4A, MED13, SH3PXD2A, LINC01000, ATP2B4, GRSF1, BLVRB, SNHG7, DNAJA3, RPL23A, MFAP5, AMIGO2, LRCH4, TFG, LDLRAD4, LOC100131564, LOC100101267, GAB4,
SAP18, MAP3K2, MTX2, PLCB4, MCFD2, POLD4, KATNAL1, SCAMP1, RNASEH2C, PDS5A, IPO7, PGD, CHURC1, CCNB1IP1, SLC8A1, UBE2M, ZNF264, EIF5, SNAI1, MSH3, SLC35A5, SMARCE1, BCL2L13, PSG4, F2R,
MRPL30, ZNF791, SSPOP, SNHG29, DCTN2, CD200, RNF181, SPEG, MKNK2, CCDC81, OGT, YWHAZ, EEF1DP5, LRP4, PCDH18, TMEM184C, FHIP2B, ZDHHC24, RAI14, FLRT2, CAP1, CCDC107, R3HDM2, TMEM167B, LOC642852,
RAB34, RALBP1, ACTG1, ZFP64, VPS26C, NINJ1, FGL2, MGAT1, PTK7, HSP90AB1, ROR1, DNPEP, PGGHG, TK2, PTCH2, GM4787, ZHX3, PLEKHA5, AKIRIN1, ORAI3, AI504432, STX2, GAPT, COIL, NAV3,
EIF4B, GSTM3, LOC728093, MSX1, FRAS1, HLA-A, FKBP4, RIMS1, BCOR, GTF2H2B, MACF1, CNIH4, SIAH2, PCDH7, ALDH1L2, GIT2, RER1, RAI1, SAT1, FGF13, FZD4, CAPRIN1, STAM, MT-CO1, LOC388344,
YRDC, CAV1, PIGH, HMGXB4, ZNF580, JPH2, COA1, CREB3L2, ARHGEF2, PPME1, LDB3, RBMS3, ACTR3B, RETREG2, FAM120AOS, ECM1, IL20RB, CREBBP, ST3GAL1, GAMT, PTENP1, TAF9B, DGKQ, NFE2L1, RUFY2,
COX7A2L, LETM2, AGAP1, LTA4H, LOC100134259, DBT, RCOR3, BAG5, QKI, MRTFA, SRXN1, LOC100507634, CYP27A1, FURIN, FLJ12151, CDC34, ATP9A, DPYS, MRS2, MXD4, ORMDL1, NACC1, C6orf89, HP1BP3, ALCAM,
KLHL29, PGBD3, ADAT2, GABARAPL1, CHD4, DIP2C, MIDEAS, LOC100271836, PAK2, NCOR2, DPH3, KRTAP2-3, PHF21A, GRN, USP30, RAD1, GPR149, MMADHC, DRAP1, USP7, USP46, MAP2K3, BRD3OS, YDJC, SAMTOR,
METRN, NAA50, SNHG14, CD151, PRC1, SRSF5, RNASEH1, BTF3, FAM204A, LOC100288939, CCND1, AHCYL1, PRKAB2, KYAT1, IGFBP2, FN1, TMEM63B, CYLD, TLE5, GIT1, NIPAL3, GNAS, STXBP6, LARP6, ZFP62,
LOC401312, FLG2, SLC41A3, EVC, ITGAE, GOLGA2, SRI, AK3L1, NDUFV3, OSCP1, CRTC2, OLA1, FKBP2, LDHA, FOSL2, XPO7, BCKDK, ZMAT3, L3HYPDH, LOC100129112, PIEZO1, TMEM18, FAM174C, UQCRB, FBXO44,
GAS5, YBEY, AHR, CTSF, TIMP1, MBNL1, ADAM3B, LOC100506451, SRSF9, RPL29, SETBP1, LAMC1, RBM15B, DDX42, RPS14P3, HDAC7, NOTCH3, LRRC37A2, NPEPPS, IRS2, RPL12P1, RAB13, CLASRP, GLO1, ARMCX2,
KLHL32, MBTPS2, ATRX, SERPINE2, RPS19, KLHDC2, GALNT2, ELOC, HEBP1, LRP10, DCBLD2, IGF2BP2, SULF1, FKSG49, YTHDF3, DLG5, JUP, THAP4, ATP1B1, ATP2C1, UPK2, SSU72, RRAS2, SNORA59A, RIN3,
ZHX1, FOXO6, PSG2, RNF19B, ZNF25, CTPS1, DNAJB6, SEPTIN10, TSHZ2, ZNF395, VIPAS39, H6PD, EHD1, SEPTIN9, GATA2, PIK3C2A, CNTNAP1, NADK, BTBD7, ABI2, LOC100506162, CTNND1, ACTR2, TAB2, EXT1,
BSDC1, FOXP1, POFUT2, LPCAT2, HSPA5, BID, ATP5MJ, IMPA2, PCNP, ESYT1, MON2, SECISBP2L, GLS, TAAR8A, CALM1, DDAH1, ST6GALNAC4, LOC100996255, PAIP1, BGN, HS1BP3, NUS1, CSNK2A1, TMEM106B, ZNF665,
TLE3, FBN1, MZT2B, WDTC1, QSOX1, DUSP5, SH3RF1, RNF144B, TEX264, ZNF721, TAMM41, IAH1, THAP5, RPLP2, ZFYVE21, LMAN1, PSMC1, BMERB1, UFM1, HERPUD1, ATF5, PPM1A, TSC22D2, EFNB3, MAX,
SLC26A11, FKBP15, TDRD3, HECTD1, HTRA1, PRMT1, HMOX1, HES1, AMFR, LOC654433, EMC3, TSPAN17, NCOA4, SARS1, DDX3Y, GNB4, AHCYL2, SYBU, RHOT2, ZFP959, FAM177A1, RXRA, MSI2, MRC2, ZNF561,
AP3D1, SLC52A1, NALCN, FARP1, KLF3, SYNJ2BP, DPF2, HOXA7, GDF15, RBM6, SNAI2, ECPAS, NPLOC4, STIP1, MYH9, PAFAH1B1, EFNA3, HINT1, LOC283914, SYNPO2, DPP7, VPS37A, ALDH2, DAB1, RBM8A,
MAN2A1, ANAPC16, CLCC1, GPRASP2, OTUD1, EMC1, LOC154761, ELOB, LTAP1, PHGDH, IRX5, TANK, DLX1, SERPINB9P1, ZNF37A, IL6ST, SAMD8, EPB41, XIAP, INHBB, PHC3, MAP2K2, CAPZA2, INPP5A, DSTN,
LPAR1, ARRDC3, LOC730101, KIF1A, GOLGA7, UBN2, LMBRD1, ATF2, TRIR, MIEF1, UBE4A, FLNC, ZDHHC18, SPIRE1, RAB2A, SCAND2P, RNF113A, TMEM192, PCBP2, SHROOM3, PRKAR1A, LPIN2, NUMBL, DYNLT4, ATOH8,
PRPS1, SCP2, SHC1, TPI1, B4GALT1, RNF10, NLN, NQO1, AK3, ASNS, PDCD1LG2, PIGT, LOC100505633, CCDC127, FAM162A, PDE4A, IMPDH2, RNF187, THBS1, REV3L, AHCY, OSGIN1, PLPP4, IGFBP7, ZNF292,
SIRPA, FOXO3B, INTU, FAM3A, NR1H2, PPP1R16A, PRKCI, PIGG, PM20D2, LETMD1, VAPA, PIGA, BET1L, GATAD1, LYRM1, TRAM2, TP53TG1, SYPL1, FAM219A, U2AF2, INPP4A, NAV1, ELOF1, PHF13, ZNF582-DT,
LAMA5, ARPC5L, ZNF827, PLPPR2, ELOA, AK2, HEPH, MARCHF8, GALNT5, CYP51A1P2, GOSR1, LOC26010, ZFAND6, PAPOLA, ATMIN, CREBRF, NPHP3, AKR1B1, FBXO16, TRNP1, MYOCD, RNF38, SHB, CBR3-AS1, ECI1,
SLC6A10P, CLMP, CFAP410, LRRFIP1, SMCHD1, PDZRN3, PRUNE2, RSF1, ARRB2, FOXK1, PABPC3, BTBD3, LOC100288092, UBXN2A, POLR2B, DMPK, RBMS1, SIPA1L1, UBE2R2, MEF2D, DYNC1LI2, NOTCH1, MFSD12, HUWE1, NDRG1,
C11orf58, ERLIN2, ACTA2, SNRNP27, CTIF, SCML4, RNF182, MECP2, H2AC19, CTDSP1, SLC16A2, PTGIS, LIN7B, FNBP4, UBE2J1, TMED10, CAMLG, RALY, ANKRD17, EMC2, KIF5B, PRSS37, LOC100507773, CXXC5, EIF1AX,
MALL, NUDT9, KIAA1549L, NBPF10, LOC100132832, CTBS, ARFGEF2, CLPTM1, GEMIN8, NPCDR1, LOC100507303, VPS4A, SDF4, BCAP31, TOB1, KCTD18, SND1, USP9X, ACOX2, SRF, OTUD7B, CACNA2D1, BEX1, SLC7A8, SH3GLB1,
SOCS2, TPD52L2, USP14, PRDM10, MBTPS1, WASHC1, COCH, SLC25A16, CRISPLD2, RSU1, CKLF, RAB11FIP5, SPTLC1, TENM2, CFAP300, SLC39A10, POM121, ARLN, SBDSP1, TRIM25, NLK, RABL2A, ECM2, FANK1, SETD5,
RP11-298P3.3, TXNDC17, SCFD1, BRD10, GALNT7, TMIGD2, FXR2, MYO9A, CITED2, CHMP1B, WDR59, PTP4A1, EEF2K, CDH6, ZNF12, ZC3H14, PSMB2, PCMTD1, SLC38A1, UBC, CCDC85B, ADAMTS5, ZNF346, TAFA5, XYLT2,
TKT, RAB5IF, ANKRD1, AAK1, TRIP6, CTTNBP2NL, PRELID3B, NDUFS8, RAP1A, PPP1R12C, PLEKHB2, CANX, TCF25, RASSF3, CSTA, RPL22, SEC63, MZT2A, IGFBP6, CDKN1A, PSG6, SPN, ELN, TNPO2, RAB8A,
FYRD1, HOXC6, CATSPER2, LIX1L, PJA2, POLR2A, SNX11, EML1, HCG_39912, ID2, CBLB, CKB, UBE3C, RELA, GM4944, TGOLN2, SSBP2, PIGX, GLRX3, NEAT1, UBFD1, ZNF148, UBE2A, MED6, SNAP23,
SSH1, MDM2, EP400, SLC4A2, ANTXR1, CPEB2, FTX, ITGA7, FBXO32, GAS6-AS1, SOCS5, SARAF, SLC16A3, KIAA0232, GNG2, OAZ2, SPART, NME5, ZMYND8, DOCK1, IGFBP5, ZFYVE1, NANOS1, PRB3, EIF4G2,
SFT2D1, SNX6, CRTAP, CDC42EP3, NARF, GABARAP, FBXL3, VPS13A, ERBB2, LTN1, CADM1, CTTN, RGL2, KIDINS220, RPS4X, YAP1, PAXBP1, LONP2, ZFAS1, SLC2A4RG, CDK19, MVB12B, NCOA6, PRDX3, SNRNP70,
FAM8A1, ATP6V1E1, PNISR, GORASP2, P4HB, TAX1BP1, TMEM252, INSIG2, PLIN3, LONP1, TMEM100, MCM3AP, TUFT1, CSNK2B, ZNF74, SLC6A8, ADD1, RO60, SLC52A3, GTPBP2, KANSL3, SLC35A3, SORBS2, DNAJC3, QSER1,
KCNIP3, DENND11, RNF20, LPP, JAK2, CBX4, FAU, SRPK2, RPL6, CLUL1, AZI2, PVR, PCBP4, SERINC1, UBE2Z, ADAM9, PRRX2, SPAG9, CAMK2G, JARID2, TBC1D32, DTD1, SLC39A11, CERT1, NFAT5,
PRKACB, PIR, ALPK2, RPL18AP3, LYRM9, UST, SCAF1, DRAM2, NRG1, LOC100131541, ENO1, GLIPR2, PTPA, MAP2K1, PHIP, GABRE, SERF2, AGRN, HNF1A, GARRE1, SFTPB, TAOK1, SNAPC3, LOC613037, PREP,
TOR1A, ATP2A2, ABL1, PRICKLE2, CRADD, ZNF175, YTHDF1, PEDS1, MYO5A, TRAF5, AEN, USP22, FNBP1, HDAC11, COL1A2, PRSS50, NOL4L, EXOC6B, COL8A1, ITFG1, EFHD1, CBS, EVI5, IMMP2L, GLIS3,
ARHGAP24, HDHD5, TSPAN10, MGRN1, TRPC1, RBIS, WSB1, GSK3B, CFLAR, EIF3E, MALT1, GPBP1L1, ULK1, SETD4, TSPYL2, LPGAT1, TMEM50A, EDEM1, ZNF516, WDR45B, N4BP2L2, OGA, NEO1, ZNF451, TRMU,
IFRD1, TMEM123, DORIP1, POLR1D, PCGF3, ATXN1, DPY19L4, PPP2CA, PRAG1, CDK5RAP2, MEA1, MIR100HG, LOC100510640, PDPK1, OSMR, ACYP2, RPS29, PLXND1, NXPE3, CHD3, PLA2G12A, HIF1AN, LDLRAP1, TCERG1, COLCA1,
SORBS1, FBLIM1, EHMT2, AFAP1, MPI, TRIM16, LOC100289333, SLC16A5, PXYLP1, ZNF23, PPP1R11, PHB2, SCD5, PABPC1, P4HA2, TRIM4, TOMM70, STYXL1, UBE2V2, VAMP3, PELI3, TMEM50B, DCTN6, AP1G1, SHFL,
TOX2, PPP2R3A, ARIH1, ZSWIM6, GRPEL1, GPSM1, GABBR1, ATP5F1D, ZCRB1, RDX, DRC3, AGPAT2, TUBGCP5, DDIT4, DENR, MN1, CREBL2, ARFGAP3, VTA1, ZNF770, SLC16A1, UNKL, PACS1, NBL1, SUPT6H,
ACD, ANKRD37, LOC100288985, WNK4, CTBP1, KDM2A, H2BC21, NTN4, RPS26, KDM4B, MEIS2, NENF, CMPK1, LMLN, ZBTB20, SELENOP, CARHSP1, ENTPD4, RPLP0-LIKE, ABCC1, ANKRD10, NME4, ARL6IP4, RHBDD1, SYT11,
GNAQ, STAC, ID1, MRO, DYRK1A, CMKLR2, CLIP3, PLXNB2, ATP5MG, CAV2, RB1CC1, ERO1A, COQ10B, BAIAP2-DT, FBXL7, SNCA, SELENOK, KPNA6, SMAD7, SNAP29, UXT, SENP6, CAPZB, HACE1, NR2F6,
HS3ST3B1, TRIM33, FOXF2, MAP1LC3B, RPSA, MGP, CYP26B1, DDR1, PPP6R2, CDH2, ANKRD13A, MAP2K4, PHF23, PURA, DNAJB9, YIF1B, GPR176, ASH1L, PTGFRN, NMNAT2, DNAJB1, CERS2, CARD19, CRBN, CAMTA1,
LOC100510093, ZNF302, CREB3, ANKRD40, ACTG2, IP6K2, RUSC2, COMP, EDIL3, TUB, HACD2, SLC9D1, RPL34, CNBD2, LMO7, ATG14, ALKBH5, DAPK1, POPDC3, DPY30, LZTS3, ARHGAP35, INPP5K, FAM171A1, ATG13,
PLEC, RPS5, WDFY1, SH2D3A, SGK1, SOD1, PDLIM4, DHX36, SEL1L, NAP1L1, NACA, FXYD5, WHR1, LOC100132891, HNRNPU, POMT1, MICU3, ANGPTL4, LIN52, SCRG1, RPL19, BBIP1, ASB1, GOLGA8H, ZFPM2,
SYNGR2, ATP6AP1L, PGAP4, MAP4K4, ACTN4, TMEM59, CELF1, ATOSB, ATXN2, LOC729998, MGAT5, TCF3, PLPP3, STC2, ANAPC1, TENT5B, CAMSAP1, NEK7, DCUN1D5, JAGN1, ZNF664, CSRP1, WIPI2, EML3, FBXL16,
ALDOC, TRAM1, TIA1, RAB40B, SGCG, HTRA4, ENGASE, SSR4P1, IGBP1, LOC441259, SPHAR, TOX4, SMARCC1, CLK3, TMEM245, CAMTA2, LRPAP1, WDR83OS, MAP1B, GIGYF2, SVIL, MARK4, SMS, KLHL5, HSBP1L1,
PAPPA, TMED5, COL18A1, TCEA2, COX7C, UBE2H, RPS17, FAM20B, HK2, PLEKHA3, APRT, UAP1L1, SH3KBP1, UNC5B, SMAD6, EEF1A2, AP2A1, RTCA, SSX2IP, BBS1, SH3BGR, DYNC2I1, UCHL1, PGLS, RRM2B,
EIF3A, EMCN, MIR21, PMM1, TRPC4AP, KLF7, MMGT1, DDX41, LYNX1, SLC25A26, PHLDA3, TOMM7, NCK2, STUB1, TATDN1, HMGB1P17, DESI2, TPCN2, CTSB, SLC75A1, RASAL2, MMP2, DDA1, TXNL1, KBTBD2,
BAG3, DPCD, SLC39A9, DUSP13B, PPP1R26, CYB5R1, ABCC3, RABGGTB, ZNF207, TMED2, ARL10, STK25, SKP1, PPFIA1, MAVS, HLA-F, JAK1, RXRB, PDE8A, ID2B, LOC100507632, ITGB2, SERP1, PTGES3, IQCC,
MTDH, VKORC1L1, CPTP, LOC100506730, USP15, A630033H20RIK, RPL18, RGP1, TIMP3, FLNA, CRYZL1, OXTR, SUN1, PDIA6, RAC1, ULK4, POLR2J, SLIT2, RAB24, SYF2, MYLK2, WIPF2, RAD23B, CCDC85A, MIB2,
NXPH3, SYNPO, NPTN, BBLN, PPP1R14A, ATP7A, ZNF404, EPC1, EIF4EBP2, STXBP1, LAMB2, GTF2H3, RAB7A, NUBPL, ABCB6, SGCD, TLN1, WFS1, ANKS6, SEC11C, TEX261, PKM, GTF2E2, NICOL1, RPS9,
GSR, MSRB2, BACE1, EIF3H, ENAH, PLXNA3, ITSN1, DHRS4-AS1, MTHFD1L, LOXL2, EMC7, RPLP1, GNA11, FAM114A1, PTP4A2, CDC40, SULT1A1, SNHG16, ZFYVE27, PODXL, DLC1, PEA15, SOX4, SPAG4, BRK1,
HEPACAM, TM4SF20, PNRC1, RPL23, EDEM3, SEC24C, CBLN3, ANP32A, CLIP1, MTPAP, ARHGEF17, RPL35A, TMEM8B, LOC100510649, LRRC73, MEAF6, MAPK7, TMEM179B, ADAD1, GID8, RPS6, CSNK1G3, CLIC4, RPL3, MMP3,
C11orf52, COX5B, TMEM134, TCTN1, FOXN3, PIP4K2B, MORF4L2, CACNB3, CRIM1, RAB35, TTC28-AS1, FBXO7, CCDC90B, HOXC8, MTMR9, TRABD, LOC100093631, SLC37A2, SCARF2, SALL1, ITGA3, DIPK1A, RNF32-DT, FNTA, CNST,
SUPT20H, ME1, GSE1, PITPNA, ACAN, BCAR1, SLC25A4, NPDC1, HSPB7, GAPDHS, CLHC1, TERF1, ENC1, PTPRG, TSPAN2, CAMK2D, DENND10, STK17A, ZNF521, TRAF3, PLPP1, LOC100130360, RPL13A, COX7A2P2, CHD6,
NFIL3, DDIT3, BOK, PRMT7, TCF7, SEC62, G6PC3, PLCB1, FER, RPL13AP5, PCGF5, AMOTL2, ZYG11B, HSPA1A, COPS2, CTNNA1, PDCD10, AXL, HLA-C, PALM2AKAP2, SMAD9, CARMN, HSPD1, VCF1, HPCAL1,
FZD7, DHX40, EIF3B, TSPAN31, NDUFA8, ZNF644, RTTN, SEC31A, SLFN5, BAD, DERL1, PSG3, COPA, PPP2R2D, DTX3L, PSG9, EPB41L4A-AS1, CENPL, SPOPL, DDX18, PINK1, NETO2, PRRC2B, LOC100506373, PKDCC,
MORF4, NR2F1, TMEM248, NFYB, ADSS1, MELTF-AS1, SUN5, CAVIN1, RAB11FIP2, PDCD6IP, RABGAP1, DCUN1D4, CRELD1, LMOD1, HHLA1, PSPC1, NUS1P3, WEE1, ZMYND11, MAFF, VDAC1P1, PLIN2, KRAS, CREB1, RAP1GDS1
